Set: Rosiglitazone_MIA PaCa-2
Species: Homo sapiens
Database: Harmonizome dataset Tahoe Therapeutics Tahoe 100M Perturbation Atlas
Description: Rosiglitazone perturbation in MIA PaCa-2 cell line (Tahoe Therapeutics)
Set type: drug perturbation
Association: gene-drug perturbation associations by differential expression of gene following drug perturbation
Measurement: gene expression by RNA-seq

Increased expression (100):
HSP90AA1 HSP90AB1 TMSB4X POTEF NPM1 HSP90B1 HSPD1 MATR3 RPS6 SET HNRNPU DNAJC5 ENO1 GPRC5A KTN1 YWHAG CENPF TOP2A YWHAE ZNF292 RPL26 PABPC1 RPL11 SLK DST
HNRNPA1 PLIN2 RPS12 NUCKS1 XPO1 EZR SERPINA3 MSN OGA PIAS2 TPM3 EIF3A NUP58 YBX1 GOLGA4 LUC7L3 RPL37A PCBP2 RPS19 CCNL1 HNRNPA2B1 SYNCRIP FTH1 PTMA B2M
CKAP5 RPL36 FXR1 RPL23 TXNIP RPL3 MLLT10 PDIA3 RSRC2 RNF145 RPS8 RBM25 TPR BCLAF1 OGT WDR43 RACK1 PRRC2C HNRNPR NAMPT EIF2AK2 CAMTA1 SETD5 PLK2 ECPAS
HILPDA TRA2A UACA CHD1 FAR1 BZW1 HNRNPM HELZ PRKDC PRPF40A MKLN1 PPP2R2A IL1RAPL1 SNX3 QKI HNRNPDL DSTN HDGF CDC73 RPLP2 HMGB2 PNISR SMG1 ESYT2 MAP4K5

Decreased expression (100):
- GAPDH (glyceraldehyde-3-phosphate dehydrogenase)
- TXNRD1 (thioredoxin reductase 1)
- TM4SF1 (transmembrane 4 L six family member 1)
- SMURF2 (SMAD specific E3 ubiquitin protein ligase 2)
- SCD (stearoyl-CoA desaturase)
- TMSB10 (thymosin beta 10)
- ASAP1 (ArfGAP with SH3 domain, ankyrin repeat and PH domain 1)
- CD44 (CD44 molecule (IN blood group))
- AHNAK (AHNAK nucleoprotein)
- LOC112694756 (uncharaterized LOC112694756)
- PSD3 (pleckstrin and Sec7 domain containing 3)
- MT2A (metallothionein 2A)
- VIM (vimentin)
- WWTR1 (WW domain containing transcription regulator 1)
- EGR1 (early growth response 1)
- ACTG1 (actin gamma 1)
- EMP1 (epithelial membrane protein 1)
- TFPI (tissue factor pathway inhibitor)
- ZBTB38 (zinc finger and BTB domain containing 38)
- TP63 (tumor protein p63)
- SERPINB9 (serpin family B member 9)
- SRGAP1 (SLIT-ROBO Rho GTPase activating protein 1)
- CMIP (c-Maf inducing protein)
- ASAP2 (ArfGAP with SH3 domain, ankyrin repeat and PH domain 2)
- IGF2BP3 (insulin like growth factor 2 mRNA binding protein 3)
- NPAS2 (neuronal PAS domain protein 2)
- GCLM (glutamate-cysteine ligase modifier subunit)
- NCEH1 (neutral cholesterol ester hydrolase 1)
- BCAR3 (BCAR3 adaptor protein, NSP family member)
- MT1X (metallothionein 1X)
- JUN (Jun proto-oncogene, AP-1 transcription factor subunit)
- SLC38A2 (solute carrier family 38 member 2)
- RGS4 (regulator of G protein signaling 4)
- RIGI (RNA sensor RIG-I)
- RUNX1 (RUNX family transcription factor 1)
- PHLDB2 (pleckstrin homology like domain family B member 2)
- ZEB1 (zinc finger E-box binding homeobox 1)
- CANX (calnexin)
- SLC4A7 (solute carrier family 4 member 7)
- SDCCAG8 (SHH signaling and ciliogenesis regulator SDCCAG8)
- USP34 (ubiquitin specific peptidase 34)
- HPCAL1 (hippocalcin like 1)
- BIRC3 (baculoviral IAP repeat containing 3)
- HSPA5 (heat shock protein family A (Hsp70) member 5)
- UBC (ubiquitin C)
- TMEM41B (transmembrane protein 41B)
- FBXO11 (F-box protein 11)
- ERCC1 (ERCC excision repair 1, endonuclease non-catalytic subunit)
- OSMR (oncostatin M receptor)
- DNTTIP1 (deoxynucleotidyltransferase terminal interacting protein 1)
- WARS1 (tryptophanyl-tRNA synthetase 1)
- JMJD1C (jumonji domain containing 1C)
- RAI1 (retinoic acid induced 1)
- CLIP1 (CAP-Gly domain containing linker protein 1)
- GNB1 (G protein subunit beta 1)
- CAPN2 (calpain 2)
- PHLDA1 (pleckstrin homology like domain family A member 1)
- SPRY4 (sprouty RTK signaling antagonist 4)
- ERBIN (erbb2 interacting protein)
- IGF2BP2 (insulin like growth factor 2 mRNA binding protein 2)
- TPT1 (tumor protein, translationally-controlled 1)
- VMP1 (vacuole membrane protein 1)
- NT5E (5'-nucleotidase ecto)
- ZMYND8 (zinc finger MYND-type containing 8)
- HDAC9 (histone deacetylase 9)
- ARL6IP1 (ARL6 interacting reticulophagy regulator 1)
- MYC (MYC proto-oncogene, bHLH transcription factor)
- SPRED2 (sprouty related EVH1 domain containing 2)
- ZSWIM6 (zinc finger SWIM-type containing 6)
- ETS1 (ETS proto-oncogene 1, transcription factor)
- ARHGAP29 (Rho GTPase activating protein 29)
- AFF4 (ALF transcription elongation factor 4)
- PTPN12 (protein tyrosine phosphatase non-receptor type 12)
- KPNA4 (karyopherin subunit alpha 4)
- CDK12 (cyclin dependent kinase 12)
- YBX3 (Y-box binding protein 3)
- HDLBP (high density lipoprotein binding protein)
- MACF1 (microtubule actin crosslinking factor 1)
- ARMC9 (armadillo repeat containing 9)
- ADARB1 (adenosine deaminase RNA specific B1)
- NFE2L2 (NFE2 like bZIP transcription factor 2)
- BICD1 (BICD cargo adaptor 1)
- PLSCR1 (phospholipid scramblase 1)
- BMERB1 (bMERB domain containing 1)
- FER (FER tyrosine kinase)
- SEMA3A (semaphorin 3A)
- ERCC6L2 (ERCC excision repair 6 like 2)
- INTS6 (integrator complex subunit 6)
- EIF4G3 (eukaryotic translation initiation factor 4 gamma 3)
- RPS27A (ribosomal protein S27a)
- SLCO1B3 (solute carrier organic anion transporter family member 1B3)
- PARP4 (poly(ADP-ribose) polymerase family member 4)
- UPP1 (uridine phosphorylase 1)
- PATJ (PATJ crumbs cell polarity complex component)
- CUL1 (cullin 1)
- SGMS2 (sphingomyelin synthase 2)
- TAOK1 (TAO kinase 1)
- CXCL8 (C-X-C motif chemokine ligand 8)
- NBEAL1 (neurobeachin like 1)
- AHI1 (Abelson helper integration site 1)
